Organism: Homo sapiens
Source: Enrichr library Diabetes Perturbations GEO 2022
Set type: genes differentially expressed in disease samples or models against controls
Resource: https://appyters.maayanlab.cloud/#/Gene_Expression_T2D_Signatures

Up-regulated or higher (166):
ECI1, MAT2A, FZD7, PSME1, OR1Q1, S100A4, RPS27, GNG5, UBC, EEF1B2, SERF2, HLA-B, ACTBL2, JUN, PGP, BTG2, HLA-F, MBNL2, S100A6, SAA2, TCF21, SNRPB2, CALM3, CARD10, NDUFAB1,
FAM184B, GNAS, POTEJ, LAPTM4A, OST4, TREML2, CXCL14, ATP6V0B, GABRE, ATP6V1G1, UBE2L3, PMP22, RPL5, PLA2G7, GABRA3, SCARA3, ZFP36L2, GPX1, CUEDC2, VIM, LRFN1, COX8A, CENPB, PTGDS, FAM167A,
BHLHE41, CALM1, NEUROD1, AQP3, RAB10, RPL10A, ZNF367, TOB1, PEA15, RPL11, EMP3, ITGA6, RPL36AL, BGN, RNF11, PSENEN, HOXB13, SUPT4H1, CUL1, SMAP2, PRG4, CHMP2A, S100A10, ARF4, CXCR4,
CAPG, DDX5, HNRNPH2, PFN1, PSMA7, PRDX4, HBB, CHMP5, FGA, RPS13, TTYH3, RAP2C, FAM120A, SH3D19, SLC25A5, NDUFA6, SH3BGRL3, USF1, NLK, FTH1, PITPNA, VDAC3, SLC6A6, KCNK2, SAT1,
EXOC3L4, SGPP1, MYLIP, MPP1, ARF5, CDKN1A, EFNB2, MAF, HBA1, TUBA4A, ID2, TMSB4X, PARL, SNX2, CEBPB, NDUFC2-KCTD14, UBB, CTDNEP1, NFKBIA, RPL10L, TMSB10, PABPC1, ARF6, MORF4L2, PSMB5,
MYOF, TIMP2, P4HA2, PSMB4, SNX3, ARF1, ZFP36L1, ARPC3, ACTG1, CAB39, SRPRA, IRF2BPL, MRPL14, JUNB, LST1, AP2S1, KLF4, MAGOH, UGT1A7, CD9, ASAH2, BCL2L1, TMEM176A, SPATA2, NFKBIE,
PPP1R14B, POLR2K, SAMD12, COX5A, DYNLRB1, PDCD10, CNBP, SLC25A22, AHNAK, SPOCK1, PPP2R5A, NDUFA12, RPL27, SLC39A1, PPP2R2C, PSME2

Down-regulated or lower (220):
ABCF1, ABHD12B, ACACA, ADAR, ADD1, ADGRA3, AK3, AKAP12, ANKRD36B, AP5S1, ARHGAP8, ATF7IP, ATP1A4, AUNIP, BCL2L15, BIRC5, BRI3, C2CD3, CACNB2, CAPS, CAV2, CCNF, CCNY, CDK10, CFI,
CFLAR, CIZ1, COL19A1, CORO7, COX5B, CPPED1, CPT1C, CSRP2, CTRC, CYB5A, CYB5R2, CYP3A43, DDX10, DNAH2, DNAJA3, DOCK7, DRC8, DUOX2, ECD, ECHDC1, EEF1D, ELF3, ELOF1, ELP6, EXOG,
FAM110D, FAM153B, FAM227A, FBLIM1, FBXO27, FCAR, FFAR4, FITM2, FOXK1, FSD2, GATAD2A, GCNT2, GFOD2, GHR, GNAL, GOLGA6L10, GOLGA6L22, GOSR1, GRK4, GSTM3, HAUS6, HAUS8, HES2, HGSNAT, HHAT,
HSD17B1, HTRA4, HYDIN, ICMT, IDH2, IFI35, IFT22, KATNBL1, KCNE1, KCTD1, KLHL26, KNOP1, LASP1, LATS1, LDLR, LETM2, LGSN, LY6G5B, LY9, MCRIP1, MED22, MFN1, MGST3, MKNK1, MOCS3,
MRPS18B, MRPS25, MRTO4, MS4A7, MTHFR, MYH10, MYO19, MZT2A, NAAA, NAGPA, NDRG2, NDUFA7, NDUFA9, NDUFS1, NGRN, NIFK, NINJ1, NKAP, NME1, NRDE2, NUDC, NUMA1, NVL, OCLN, OGG1,
OPHN1, OR11A1, PARP15, PATE2, PCSK7, PEX2, PLA2G15, PLAUR, PLEKHA1, POLQ, POMGNT1, POU5F1, PPP1R10, PRR3, PSMG3, PTCD1, PTCD2, PTPN7, QTRT1, RAB11FIP1, RAB33B, RABL2B, RAD23B, RAF1, RASL10B,
RHBDF2, RNASEL, RPS15, RRP7A, RUNDC1, S100PBP, SERF1A, SETMAR, SFT2D3, SFXN2, SIRT5, SLC24A4, SLC26A2, SLCO3A1, SNTB2, SPC24, SPCS1, ST3GAL1, ST3GAL2, ST8SIA5, STOM, SUGP2, SULT1C2, SYT15, SYTL1,
SYTL2, TARBP1, TBCK, TFDP2, TJAP1, TMEM154, TMEM191C, TMEM266, TMUB2, TNKS, TNS3, TOR3A, TRABD2A, TRAF5, TRAP1, TRAPPC6B, TTC16, TTYH1, TUBGCP5, TXNRD2, UBE2G2, UBOX5, UBXN2A, USP6, VASP,
VPS11, XKR5, XKR9, ZBTB8A, ZBTB8B, ZC3H6, ZCCHC9, ZNF160, ZNF277, ZNF470, ZNF546, ZNF563, ZNF605, ZNF623, ZNF662, ZNF669, ZNF765, ZNF780A, ZNF780B, ZNHIT6

Gene set: GSE141891 2D-vs-3D-Growth Hs iPSCs
Study: GSE141891
